Organism: Homo sapiens
Source: Enrichr library LINCS L1000 Chem Pert
Set type: genes differentially expressed after treatment with a drug or compound
Resource: https://clue.io/

Up-regulated or higher (77):
ABCA8, ADIPOQ, AKAP8L, AKR1C1, AKR1C2, AKR1C3, ALDH1A3, ALDH2, APOD, APOE, ASNS, ATF4, C1S, CDKN1C, CFD, CFH, CHAC1, CILP, CLEC3B, CRIM1, CSNK2A2, CSTA, CTH, CXCL12, CXCL14,
CYP1B1, DDIT4, EEF1A2, EFEMP1, EPHX1, FBLN1, FEZ2, FMO2, FSD1, GABRP, GARS1, GDF15, GLUL, HOXA5, IFRD1, IGF2BP3, IGFBP6, ITM2A, JCHAIN, KCNJ2, LAMB1, MAPT, MBTPS1, MSX1, NIBAN1,
NQO1, OAT, PCK2, PCNA, PCOLCE2, PDCD4, PDGFD, PDGFRA, PHGDH, PIGB, PLAGL1, PLIN1, PRNP, PSAT1, PSPH, PTGDS, RNASE4, SCGB2A1, SFRP1, SLC7A11, SRPX, STC2, STEAP1, TFPI2, TIMP1,
TSKU, WIPI1

Down-regulated or lower (57):
ABCG2, ACKR3, ANOS1, BASP1, BTG3, CASP7, CCL2, CCL20, CCNE2, CD24, CDC42EP3, CDKN3, CEP15, CHN1, CSRP1, CXCL8, DDX3Y, DNAJA1, FGFR2, GBP1, GJA1, GLIPR1, GRB7, GREM1, H2AZ2,
HMGCS1, HSPA1A, HSPA8, HSPB8, IDI1, ITGB6, KIF20A, KRT6A, LMO3, LYPD1, MICAL2, NEDD9, NEFL, PAWR, PCP4, PFKP, PPP3CA, RAD51C, RHOB, S100A2, SERPINB3, SPON1, SPP1, SULF1, TAGLN2,
TMSB15A, TNC, TSPAN8, TSPYL5, VCAM1, WNT5A, WT1

Gene set: LJP005 SKBR3 24H-SAR-245408-10
